Organism: Homo sapiens
Source: Enrichr library LINCS L1000 Chem Pert
Set type: genes differentially expressed after treatment with a drug or compound
Resource: https://clue.io/

Up-regulated or higher (60):
ADH5, AKR1B1, ALDH3A1, ALDOB, AMZ2, ANKRD6, ANXA2P1, ANXA2P2, APOC4, ATP2B3, ATP6V1E1, AURKA, BBX, BCLAF1, CASP1, CBL, CCL25, CCR9, CDHR1, CLDN7, CLN3, CMC2, CNPY2, CNTN1, DICER1,
DNAL4, ERGIC3, ERLIN1, FAM149B1, GPR22, HDC, HEG1, HEMK1, HLTF, HNRNPAB, HSP90B1, HSPH1, IGHM, INVS, KLHL21, LAP3, LOXL1, MAPKAPK5-AS1, MBNL1, MBNL2, NPM1, P4HA2, PKP3, PTK2B, RBMS1,
RNF34, SH3BP5, SPACA9, STIMATE, SYNGR3, TMEM258, UTP14A, VWA7, XPNPEP2, ZNF586

Down-regulated or lower (63):
COL4A3, ARL6IP4, ARHGAP33, ANAPC5, EYA2, ALDOA, ARID5B, ATP2B3, TMEM230, CALU, COPS8, PKIG, IGSF3, ITGA2B, PIGF, CACNB2, ETF1, BZW1, DNAH6, LPGAT1, LHCGR, IFFO1, HBB, CD164, TMEM97,
ADAMTS7, ARHGDIA, IL6ST, BEX4, CDC20, GPD2, GLRX, NQO2, KRT10, APMAP, SPAG7, ASB4, ALPL, CCDC81, TCFL5, GPR161, AKAP13, HLA-DRA, CDC14B, LDAH, MYO10, DUSP7, ZNF821, MARS1, SHTN1,
NRP1, TRAPPC6A, DSP, KLK13, AKR1C3, SLCO5A1, PDE4DIP, ADGRG1, KLHL22, LSM14A, DSN1, ACSF2, GNPAT

Set: CPC013 MCF7 6H-np-009169-10.0
